# CA-60-LK14_10uM

Organism: Homo sapiens
Source: Harmonizome dataset NIBR DRUG-seq U2OS MoA Box Gene Expression Profiles
Set type: drug perturbation
Association: gene-drug perturbation associations by differential expression of gene following drug perturbation
Measurement: gene expression by RNA-seq

Dose=10uM, oxan-4-yl N-cyclopropyl-N-[[(3S,4S)-4-[[[4-methoxy-3-(3-methoxypropoxy)benzoyl]-propan-2-ylamino]methyl]pyrrolidin-3-yl]methyl]carbamate (Novartis, 59512435)

Increased expression (52):
- RHOG (ras homolog family member G)
- TUBB (tubulin beta class I)
- GAPDH (glyceraldehyde-3-phosphate dehydrogenase)
- TRAPPC1 (trafficking protein particle complex subunit 1)
- SPATC1L (spermatogenesis and centriole associated 1 like)
- HRNR (hornerin)
- GPC1 (glypican 1)
- PPP2R1A (protein phosphatase 2 scaffold subunit Aalpha)
- ACTN4 (actinin alpha 4)
- RRP9 (ribosomal RNA processing 9, U3 small nucleolar RNA binding protein)
- CALR (calreticulin)
- EIF3C (eukaryotic translation initiation factor 3 subunit C)
- MFAP2 (microfibril associated protein 2)
- HSD17B10 (hydroxysteroid 17-beta dehydrogenase 10)
- UBA1 (ubiquitin like modifier activating enzyme 1)
- PRAF2 (PRA1 domain family member 2)
- WIPF2 (WAS/WASL interacting protein family member 2)
- PEF1 (penta-EF-hand domain containing 1)
- SDC3 (syndecan 3)
- APEH (acylaminoacyl-peptide hydrolase)
- CTSD (cathepsin D)
- AAAS (aladin WD repeat nucleoporin)
- FUS (FUS DNA/RNA binding protein)
- RBM10 (RNA binding motif protein 10)
- IMPDH1 (inosine monophosphate dehydrogenase 1)
- AP1M1 (adaptor related protein complex 1 subunit mu 1)
- PLEC (plectin)
- PKMYT1 (protein kinase, membrane associated tyrosine/threonine 1)
- MYL6 (myosin light chain 6)
- KIF3C (kinesin family member 3C)
- KCNE5 (potassium voltage-gated channel subfamily E regulatory subunit 5)
- MFGE8 (milk fat globule EGF and factor V/VIII domain containing)
- FGD1 (FYVE, RhoGEF and PH domain containing 1)
- SHANK3 (SH3 and multiple ankyrin repeat domains 3)
- KRT17 (keratin 17)
- NUCB1 (nucleobindin 1)
- DHX37 (DEAH-box helicase 37)
- RANGAP1 (Ran GTPase activating protein 1)
- CD81 (CD81 molecule)
- CLPTM1 (CLPTM1 regulator of GABA type A receptor forward trafficking)
- RPS5 (ribosomal protein S5)
- SLC52A2 (solute carrier family 52 member 2)
- FARSA (phenylalanyl-tRNA synthetase subunit alpha)
- GRN (granulin precursor)
- TGFBRAP1 (transforming growth factor beta receptor associated protein 1)
- PRR11 (proline rich 11)
- CTU2 (cytosolic thiouridylase subunit 2)
- ZYX (zyxin)
- PLPP2 (phospholipid phosphatase 2)
- LMNA (lamin A/C)
- RNF145 (ring finger protein 145)
- NDUFA3 (NADH:ubiquinone oxidoreductase subunit A3)

Decreased expression (240):
RPL11, PCLAF, UQCRH, BOD1, JPT1, SUB1, RPL12, RPS3A, RPS18, RPS21, TXNL4A, TMSB10, NUDT5, RPS4X, RPL32, RPS8, STIMATE, MED4, MSH6, RPL30, RPL6, RPS16, RPL3, RPL19, NME2,
UBA52, EEF1A1, RPL27A, CALM2, RPL23, SUPV3L1, RPS27A, SRPX, BROX, RPL5, TIPRL, RPL7A, YWHAZ, HINT1, EIF3F, TRNAU1AP, RPS6, ZFYVE26, DBI, PPP1CC, UQCR10, UBN1, RPL10A, CDKN3, IFNGR1,
RPF1, NDUFA6, RPSA, RSL24D1, RPL13A, CCT5, RPLP0, RPN2, DNAL1, RNF141, COX7A2L, PLIN2, YBX1, IVNS1ABP, RPS23, COX14, NFATC1, GATB, SAC3D1, BEST1, TMEM126B, PRPF40B, RXYLT1, ZCCHC17, ZNF473,
CCNC, CLPTM1L, PLXND1, UBE2K, NCOA6, NENF, TMEM107, EIF3L, MRPS16, ATP5PF, RPS25, BLVRA, CKS2, SOD1, PGK1, ANAPC11, HNRNPDL, NDUFB2, NDUFB11, MAGEA4, THNSL2, TPT1, RPS10, DAD1, PKNOX1,
RPL23A, CSTF3, SLC25A5, HNRNPD, CISD3, ZFAND2A, COX7A2, SRSF3, DRAP1, TMEM38A, ARL3, EEF1D, ATXN10, ACAA1, NBEAL1, COX5A, R3HCC1L, CHCHD2, RPL34, APEX1, TIA1, ITPA, LIN7B, PCNX1, MMADHC,
TCP1, IDH3A, PSMB7, RPL26, BEX2, GTF3C4, TPM1, XRCC6, NDUFAB1, RPL27, TNIK, MAK16, SMDT1, TMEM50A, NDUFB4, STXBP6, RPL7, PRIM1, SELENOH, CEP70, ATIC, AZIN2, PSMA1, C1orf122, IKBIP,
MRPS7, C12orf75, DNAJB6, SKP1, HNRNPA2B1, DYNLL1, HAUS1, ALAD, UXT, SUN3, CHCHD1, LAMTOR5, SEC22A, CAMK4, VTA1, EME2, APOBEC3B, XAGE1A, STARD8, TRIAP1, PXMP2, UBE2D1, LRRC37B, MTERF4, PSMB1,
SH3BP4, DNAJA1, EIF3K, VBP1, TCF7L1, BMP5, RAN, PSRC1, SLC44A1, GNAS, SOD2, TOMM7, NFKBIA, PRDX1, HSPE1, C1orf216, LITAF, EEF1B2, NDUFA2, NIPSNAP2, MYL12A, R3HDM1, ELAVL1, NIP7, RASAL2,
CLPX, MED8, CENPN, TUBB6, PAFAH1B2, CLNS1A, ARPC2, XRRA1, IMMP2L, METTL5, METTL23, RAB18, CHMP2B, UBAP2, MPPE1, COA3, NIT2, SAV1, MRPS35, UQCRQ, AKR1B1, BCL11B, NDUFS3, FAT1, STMN1,
PSMD10, SLC25A15, CHURC1, ATP5MGL, NDUFB9, SELENOK, RPS20, TNNT1, HSBP1, B2M, NUDT13, FUNDC2, SDHB, EXOSC7, IER3IP1

Link: https://pubchem.ncbi.nlm.nih.gov/compound/59512435
